BE-57-VZ17_0.1uM
Homo sapiens, Harmonizome dataset NIBR DRUG-seq U2OS MoA Box Gene Expression Profiles

Dose=0.1uM (Novartis)

Set type: drug perturbation
Association: gene-drug perturbation associations by differential expression of gene following drug perturbation
Measurement: gene expression by RNA-seq

Increased expression (1):
POLR2L
